# Sox21os experiment 210

Organism: Mus musculus
Source: LncRNA2Target, expression changes after lncRNA knockdown or overexpression

Genes that go up (200):
1110059E24Rik, 1500015A07Rik, 1700020G03Rik, 1700024B05Rik, 1700108F19Rik, 4632428C04Rik, 4921515L22Rik, 4930401G09Rik, 4930473A02Rik, 4930477O15Rik, 4930500F10Rik, 4930506A18Rik, 4933432K03Rik, 5730488B01Rik, 9330162012Rik, 9530026P05Rik, 9530027J09Rik, A030005L19Rik, A230009B12Rik, Abo, Agt, Ahsg, AI837181, Amd-ps3, Angptl3,
Ano2, Apbb1ip, Arfgef3, Arhgap6, Arhgef5, Ate1, Atf4, Auh, B130024G19Rik, BC147527, Btnl12, Bysl, C130036L24Rik, C2cd4b, Cacna1f, Calcoco2, Cby3, Ccdc185, Ccnd3-ps, Ccnl1, Ccr4, Cd79b, Chac1, Chd4, Cidea,
Cimip3, Cldn34c1, Cntnap5a, Colec11, Ctdnep1, Cwc22, Cyp2d26, Cytl1, D030040B21Rik, Dhrs3, Dhx9, Dmkn, Dnah6, Drc7, Dsc3, Dzank1, Ecsit, Eef2, Epha6, Fimp1, Fmo1, G630030J09Rik, Gabra1, Gabrr1, Galnt13,
Gfi1, Gja5, Gm10143, Gm10254, Gm10605, Gm10654, Gm11525, Gm11770, Gm12976, Gm12987, Gm12990, Gm13238, Gm13423, Gm13436, Gm14239, Gm15558, Gm15903, Gm26520, Gm26788, Gm28321, Gm28441, Gm33489, Gm33682, Gm34059, Gm34730,
Gm35549, Gm38979, Gm4221, Gm46204, Gm5628, Gm6567, Gm7539, Gm7936, Gm8079, Gm8108, Gm8170, Gm9752, Gm9961, Gmnn, Gpr135, Grem2, Gtf2a1l, Hnrnpab, Hoxb5os, Hprt1, Igsf6, Il18, Inip, Insl5, Irf8,
Kansl2-ps, Kbtbd3, Kcng4, Kif17, Kpna7, Krt28, Lhx8, LOC108167789, LOC665755, Lrat, Lrrc8e, Ly6g6c, Mb, Mcoln2, Mesp1, Mettl1, Mettl26, Mir181d, Mm2pr, Msl3, Myh4, Naip5, Nap1l5, Ncapg, Nckap5los,
Neurod2, Nln, Nol10, Npy1r, Nrl, Nutm1, Or10v5, Or6c8, Ormdl1, Otop2, P2ry1, Pappa2, Pcdha8, Pcdhga1, Polr2k-ps, Pou6f1, Ppp1r17, Prok1, Ptges, Qtrt1, R3hdm1, Rad51ap1, Rapgef3os2, Rarres2, Rbl1,
Rbm17, Rbp4, Rnf222, Rpusd2, Rtl9, Sac3d1, Sec22c, Sft2d1rt, Sh2b2, Slc5a2, Snord93, Spz1, Stx1b, Tcf3, Tma16, Tmsb10, Trim75, Trpc7, Tssk4, Usp17le, Vwf, Zc3h15, Zfp558, Zfp938, Zkscan4

Genes that go down (1032):
Gm13246, Rps25-ps1, Hnf4aos, Spp2, Gm15742, Psca, 1500026H17Rik, Acp7, 1700093J21Rik, Gm14375, Gm15972, Mir7230, Or4e2, Mir7662, Tmem275, Dhx58os, Gm6563, 2210039B01Rik, Gm10825, Gm7583, Tnfsf15, Pgpep1l, Gm26592, Gm17057, Rpl38-ps1,
Or4p23, Gm26533, Gm11701, 4833412K13Rik, Cnfn, Duoxa1, Slc4a9, Gm17907, Mir200b, Gm17973, Gm16170, 3110006O06Rik, Gm32591, Frmpd2, Krt8-ps, Sult6b1, Gm11510, Gm13481, Gm34139, Gm9083, Gm3086, Lyl1, Gpr158, Olfr719-ps, Atcayos,
Cyp2c52-ps, Cd177, Speer5-ps1, Gm36208, Gm14051, Spef2, Xirp1, Mir3070b, Kiss1, Mroh5, Gm12411, Trim60, Galr1, 4921523L03Rik, Ldha-ps2, Slc22a12, Gm43263, Gm13352, Nudt8, Gm6569, Gm19938, Gm14164, Mir34a, Gm15883, Bcas3os2,
Mc1r, Gm10415, Tomm20, Gm15286, Gm14664, Ccdc142os, Gm10860, B230322F03Rik, 1700016P03Rik, Slc27a5, Gm3809, 1810063I02Rik, Grxcr2, Mir199a-1, Gm6170, Nsun7, Gpr150, Gm36757, AI463170, Prss46, Topaz1, Gm8580, Gm39526, Rpl5-ps2, Gm20036,
Cpxm2, Fancd2os, Slc16a4, 9330154K18Rik, Vmn1r1, Pramel14, Gm2986, Gm20554, Ephx3, Dhrs2, Fer1l6, Cpa4, Efhc2, Gm12111, C9, Arhgap25, Gm14861, Prss38, Ggt6, Vsig8, Gm2832, Gm31693, Gm5611, Gm13038, Btk,
Gm35405, Or10g1, Gm21083, Gm6450, 1810019N24Rik, Scn7a, Lamtor3l, Ccdc110, Rgsl1, Cyp2r1, Fhl4, Otogl, Gm5537, Sprr2b, Gm36634, C130051F05Rik, Vmn1r14, Krt27, Gm19972, Nkx2-2, Gata5os, 4930597O21Rik, 4930426I24Rik, Ifi44, Gm17981,
Ucn, A930005H10Rik, Sphkap, 2610020F03Rik, 4930428O21Rik, Gm12004, Ptafr, Gm29797, Gm6581, Pvrig, Gm36325, D830025C05Rik, Gm10101, AI182371, Or14c41, Gm6767, Slfn8, Gm10814, Gm34933, Gm19587, Prss12, Zfp366, Gm26564, Slc13a1, 1700031F05Rik,
Ppy, Tmem274, Slc9a3, Sycp2l, Apoc4, Ank, Lrrc43, Gm10145, Pdia2, Gm3852, Slc25a5-ps, Gsdmc4, Zfp953, Ankub1, Rpl35a-ps2, Gm13162, Gm13857, Cela2a, Gm26604, Wee2, Muc5b, Hbq1b, Selp, Cimap1a, Tafa2,
Gm9725, Fas, Gapdh-ps14, Guca1b, Efl1, Apob, G730013B05Rik, Gm12669, Gm15554, Npm3-ps1, Tbc1d21, Ucp3, A430010J10Rik, Gm15407, Drd5, 4732490B19Rik, Miox, Cd55os, Serpina3n, Dpy19l2, Gm5910, Or6b3, 4933424L21Rik, Mir6984, Gm32772,
9530036O11Rik, Rps13-ps5, Gm13841, Gm9920, Sftpc, Kcnmb2, Ascl3, Gm27254, Or2r2, Htr1a, Mir3470b, Adgrg2, BC018473, 4930503B20Rik, Gab3, M5C1000I18Rik, 4930578M07Rik, Zmiz1os1, Gm13404, Ggt5, Gm33023, Mir7059, Otud5, 3110045C21Rik, Rbfox1,
Gm41183, Tcstv3, Gm40190, Apol7a, Trav1, Treml4, Gm7504, Gm4152, 4930434B07Rik, BC001981, Milr1, Gm45609, Gm11667, Gm46210, Gm16617, Gm17484, Banf2os, Gm18294, B230344G16Rik, Hmgb1-ps5, Ssxb16, Gm17733, Gm13997, Sbds, Mplkipl1,
Klhl31, Col28a1, Dthd1, Krtdap, Mir3569, Gm19221, Il3ra, Platr3, Gm12196, Gm1043, Erv3, Gm12892, Gm14033, Tmc2, Gm13524, 6430503K07Rik, Rbm3-ps, Gm26534, 6430710M23Rik, Zdhhc19, Gm16202, Slc15a5, Gm35657, Gm18001, Gm30928,
Gm27252, Gm13001, Nr0b2, Gabra3, Gm13858, Gm38058, 4921539H07Rik, Tlr3, Gm18407, Gm5977, Gm18733, Gm28857, Gm31045, Crppa, Gm11961, Gm7172, Dio1, Ctse, Gm8093, Mir207, Fat2, 4930524B15Rik, Tbc1d22bos, Cfap92, Atxn7l1os2,
Krt87, Gm8508, Gm37406, Rnu12, Spmip6, Prss22, Psme2b, Gm7086, Shisa3, Gm13231, Mab21l1, Gm6858, 6530411M01Rik, Gm11476, D530033B14Rik, Hopx, Gm12472, Rpl18a-ps1, Gm26698, Gm6651, Scgb1c1, Plg, Gm14486, Gm21985, Myoc,
Erich6, Gm8847, Gm32389, Gm29895, Cmya5, 4921522P10Rik, Armc12, Mir1192, Tpi-rs11, Zfp978, Chrna2, Carinh, Gm4755, Mirt1, H2ac21, Gpr137b-ps, 4930534D22Rik, Gm9923, Semp2l2b, Rsf1os2, Gm31881, Or5d43, Hmgb1-ps2, Gm28410, Gm32335,
Mir453, Mir7213, Ms4a15, Gm13010, Zim2, Gm16892, Gm13094, Gm14703, Igip, Cd4, Kcnk13, Gm15645, Gm4875, 1700011C11Rik, Gm15793, Slc60a2c, B230119M05Rik, Gm40332, Gm16062, Rcvrn, Qrfpr, Il17b, 4931440J10Rik, Mir155hg, Gm10550,
Gm5560, Platr8, 1700020L13Rik, Cldn18, Gm31683, Xlr3b, Cd96, Ctxn3, Ccl27al, Muc17, B230220B15Rik, Bmp10, Selenok-ps5, Fbxo47, Gm10840, Rpl31-ps9, Saxo5, Mir1970, E130304I02Rik, Ttll1, Col6a2, Gstt4, Scgb3a1, Gm15164, Upk2,
Urad, Gm7488, Lvrn, Gm11205, Sbp, Or4d11, Lrrc31, Gm17980, Tspyl1, Gm13377, 5830487J09Rik, Actg2, Gm30613, Prkcz2, Tmem252, 5033404E19Rik, Dyrk4, Tnfrsf14, Gm14537, Cabp2, A730013G03Rik, Iqch, Gm6013, Gm9077, Or4g17,
Rpl27-ps2, Gm31305, Cd2, Gucy1b2, Or8b3, 1700123M08Rik, Mir7028, Gm26579, E030044B06Rik, Slc2a12, Gm9432, Fsd2, Trarg1, Ncr3-ps, Gm26666, Foxl3, Rpl21-ps13, Or1e1c, Grik1, 3110070M22Rik, Wif1, F830112A20Rik, 1700007E05Rik, Wfdc10, Dhrs7l,
4930517O19Rik, Asb9, Abca8b, Prr29, Mir6976, Gm12174, Mir6386, Nrn1, Ush1c, Bcas1, A330084C13Rik, Gm16701, A930030B08Rik, Gm15327, Snord42b, Abcb6, Il4i1, 1600010M07Rik, Gm15217, Rpl31-ps10, 9330104G04Rik, Trnp1, Gata1, Tex29, Gm14200,
Ifit1, Mir218-2, Gm14002, Gm5366, Kdm5d, Fut7, Gm9616, Gm10657, Rps8-ps3, H1f6, Tmed6, Gm13226, Gm7940, Gm4925, Gm8806, Mir483, H3f3c, Mir8091, 8030451A03Rik, Dmp1, Gm7568, Hormad1, 4930405J17Rik, Gm46415, Hmgb1-ps9,
Gm16471, Gm7496, Gm36328, Tmem196, Gm10463, 4933430A20Rik, Fbxw10, 4930553I21Rik, Gm8566, Ptger3, Mir7049, Gm4353, Npy4r, Muc13, Lrrc8dos, Gm7498, 4933406B15Rik, Ms4a7, Gm14539, H2-DMb2, Gm10241, Gm11196, Mir6973a, Gsg1, 1110028F18Rik,
Gm10300, Gm5512, Gm29050, Gm11762, Edn2, Gm15946, Foxo6os, H2bc9, Prune1, 1700027J07Rik, Gm4342, Gm6829, Fhitos, Leap2, Rps12-ps9, Cntrobos, Trdn, Gm32926, Gm10747, Gm19680, 2610027K06Rik, Gm8865, Gm13651, Ccdc146, Gm9984,
Sult6b2, Gm3355, Gm13652, Bloodlinc, Gm10570, Tnfsf13os, Capn9, Gm6818, Lypd5, Gm11149, Usp26, Gm13816, 5730419F03Rik, Rasgrp1, Plscr4, Kcnk2, Gm18711, Stxbp3-ps, Ncam2, Stpg3, Mgat4d, Entpd2, Usf2-ps1, Adam2, B430010I23Rik,
Mir1983, Gm7393, Morc2b, Gm14432, Gabrd, H2-Q3, Htr2a, Plcb2, Gfi1b, Gm16984, Klk1b22, Ccn4, Glipr1l3, Gm5120, Gm7904, Alms1-ps1, Gm13391, Tbx10, Gm16168, Gm4482, Gm5147, Dnah12, Mir194-1, Slc44a3, Gm10243,
Gm7658, Gcnt3, 1700095A21Rik, Gm8200, Gm20083, Rpl30-ps6, Chrna1, Itpr3os, Speer1c, Il2ra, Snora41, Mir7053, Gm7208, Gm13240, Plut, Gm2164, Cyp4f40, Zfp300, Kcnt1, Gm7553, Rpl35a, 4930465K10Rik, Plxnb3, I830077J02Rik, C630004M23Rik,
Gm11604, Srd5a2, Gm13029, AA474408, Mnd1-ps, Gm11715, Gm11591, Gm15016, Tifa, Trpc5os, C630043F03Rik, Adh1, Dnm3os, Gm38574, Gm6123, Gm30008, H3c4, Oacyl, A730036I17Rik, Gm9378, Gimap8, Batf2, Prg2, Gm18588, Zfp600,
4930412F12Rik, Krt25, Gm17747, 4933417O13Rik, Gm18227, Gm6579, Ndor1, Ubr2, Plaat1, Gm7380, Spata25, AI427809, Trpc4, Cdhr5, Gm32899, Gm4929, Gm28523, Serpinb6b, Gm6811, A830036E02Rik, Gm26744, Pde6b, Fam236c, Rpl31-ps17, Hoxa11os,
Gm16325, Cdhr1, Cdkn2aip, Cyp4a30-ps, Tgm5, Gm8783, Gm4793, Ceacam2, Slc10a6, LOC108167922, Il31, Trav7-1, Gm31925, C730034F03Rik, Gm14127, Tcf21, Gbp4, Eif1ad3, Btn1a1, Or2c1, 4930595D18Rik, Gm13351, 4833428L15Rik, Izumo2, Qpct,
1700008B11Rik, Gm17768, 1700101I11Rik, Itpa-ps2, Tmprss11d, Mup-ps23, Gm31834, Gm6505, Gm10250, 4921534A09Rik, Cyp7a1, Nps, Gm8412, Gm13609, Gm10421, Grap, Rubcnl, Gm11457, Gm12841, Gm13586, Nmur1, 1700028K03Rik, Gm16130, Rpl3-ps2, Gm12056,
Gm10829, Klk4, Tlr6, Gm13066, Rps12-ps10, Gm11703, Gm14052, Shld2, Rps15a-ps4, 4732414G09Rik, Gm6525, Gm3883, Mir8110, Arx, Tas1r2, 4930568A12Rik, Trim69, Rangrf, Gm13669, Gm5900, Gm12239, Gm2367, Tmem45b, Pcgf1, Gm5451,
Lrrc7, Cd72, Gfy, Gnb4, Tcf23, Gm46432, Gm16125, Chchd2-ps, Gm2897, 4633401B06Rik, Adcyap1, Gm35818, Fabp12, Rps4x-ps, Ptprh, 4930556N13Rik, Gm4835, Gm15510, Gm9293, Gm18622, Slc25a43, Sult2b1, Lrmda, Gm10046, Gm10778,
Gm12536, Mr1, Gm7299, Mir6406, 1700025A08Rik, Gm3765, Tbx3os1, Wap, Fut2, Zfp268, Gm6855, 5730420D15Rik, 1500035N22Rik, Gm30948, Hnrnpa1l2-ps, Gm12104, Gm4707, E230020D15Rik, Abca6, Snord3b2, Gm18555, Acot6, Ptpn20, C1qtnf1, Gm31108,
Tent5d, Htr1d, Celrr, Gm2895, 1700028D13Rik, Wdr46-ps, Gm5853, Hcar1, Spdya, Hsd3b2, Kl, Glp2r, Mir6918, 4930429F24Rik, Rhbg, Opn1sw, Zfp248, Gm13158, Fam186a, Gm30292, Gm9947, Cd300lf, Gm40123, Gm38560, Gm11978,
Gbp10, Mir320, Lncpint, 2310047D07Rik, Gm34639, Slitrk4, Gm2539, Gm6518, Pla2g4d, Gm10425, Platr26, Hacl1, Gm15596, 6030460B20Rik, Zfp345, Gm26627, Acsm4, Mkks, 2900078I11Rik, Gm40457, 9430087B13Rik, Prap1, Gm8097, Gm11282, F830115B05Rik,
4930589L23Rik, A330008L17Rik, C6, Gm12996, Gm11734, Rasl2-9, Reps2, Gabrg3, Sbspon, Mc3r, Osgin1, Tmod4, Zcwpw2, AW046200, Gm2517, Gm13611, Slc68a2, Gm7392, Meltf, Hyal6, Rpl10a-ps4, Spink4, 1700084F23Rik, Cyp2b10, Gal3st2b,
Tle7, Slc5a4b, Gm5842, Mir496a, Zfp955b, Bhlha9, Ptpn22, 5830444B04Rik, 4930594M22Rik, 6330410L21Rik, Cdrt4os1, Gm11100, Gm12599, Peli3, 5730403I07Rik, 4930461C15Rik, Patj, Lypd2, Dapl1, Siglece, Gm6630, Slc1a7, Slirp, Bnip3l-ps, C430042M11Rik,
Ldlrad1, Snord55, Pdha2, Hepacam2, LOC102632113, 5330411O13Rik, Srpx2, C230053D17Rik, Cdh26, Upk1b, Gm12052, Tldc2, Il27ra, Gm6428, Hus1b, Gm11865, Ceacam18, B930092H01Rik, AA914427, Gm27246, Pkhd1l1, Gm26728, Myrip, Pcdha5, Gm10154,
Zfp174, Bmp15, Fbxw26, Gm16863, Gm8960, Gm10513, Hgs, Dynlrb2, Gm14173, Slc24a4, Clec14a, Fbxl20, Ren1, Gm4780, Gm31763, A230072E10Rik, Gm12123, Gm12830, Arsi, Angpt2, Hnf4g, Gm28888, Gm13919, Gbp5, Mep1a,
Gm43247, Gm8565, Gm5475, Or10ab5, Mir7077, 4833417C18Rik, Scarna6, Slc60a2-ps2, Igtp, Gm19299, Slc38a11, Magec2, Gm15458, Gm11488, 9330171B17Rik, 5830432E09Rik, Gm14308, Spry3, 4930553P18Rik, Cd36, Gm15950, 5730416F02Rik, Gm26760, Cxcr5, Cryaa,
Mir6960, Pdx1, Krt90, Gm14488, Mir3070a, Gm26614, Gnat1, Diras2, Mir6919, 9130230N09Rik, BC028528, 4930560O18Rik, Cavin2, Muc20, 2610203C22Rik, AU019990, Grm1, Dhrs13os, Tcea1-ps1, Gm34418, Ca5a, Nek5, Gm12297, Gm7695, Gm15483,
Smkr1-ps, 3830432H09Rik, Itk, Gimap1, Phf11b, Mrc1, Mir369

Targets reported both ways (1):
- Pakap (paralemmin A kinase anchor protein)
